Organism: Homo sapiens
Source: Enrichr library Microbe Perturbations from GEO
Set type: genes differentially expressed after infection
Resource: http://www.ncbi.nlm.nih.gov/geo/

Up-regulated or higher (237):
CCL4, S100A8, LDHA, LGALS3BP, LY6AL, BTG1, ACTB, IFITM3, ASS1, NUDT4, CDH17, SDC1, CRP, DBI, SLC28A2, SERPINE1, PSMB9, SCARB1, LOC100362543, GBP2, ARF6, FN1, PIK3IP1, PGK1, CD36,
APOE, LOC100364500, COX7A2, CCL5, LOC501503, FURIN, CCL2, CXCL2, SLFN2, RALGDS, SLC6A6, FTH1, SERINC1, ENO1, SRGN, CSTB, ITGAM, SLC25A4, C3, MPC1, GAA, S100A9, TUBA1A, RPS2, SQLE,
LOC499182, FABP5, RT1-CE12, MT-CO3, IL1R2, PSAP, ACTG1, C1QB, GAPDH, RSAD2, MMP7, NDUFB9, COX7B, PTPN1, SERPINB9, SPP1, CLU, RT1-CL, CCNG1, IL1A, PLEK, LOC498276, LOC687048, RIPK3, PSME2,
SELL, CTSB, LOC688090, VIM, RT1-BB, XDH, NINJ1, LOC100134871, CCL3, TNF, HBB-B1, BID, PDHA1, MX2, RT1-CE16, PDIA6, CXCR2, PABPC4, RT1-DA, PSMB8, HP, B4GALNT1, SCGB1A1, PCNA, LGALS3,
CDO1, CTSD, LOC100366233, FCGR2B, H3-3B, LOC688869, RT1-DMA, LY6C, RGD1565355, SGK1, SLC16A1, CALM1, PLAUR, MDH1, SLC12A7, MX1, PSTPIP1, ARG1, LY6I, TMSB10, IGF2R, GUSB, PF4, PKM, LAMP2,
IRF7, CD81, EZR, OAS1A, IL1B, EMP1, BAK1, MT-CO1, ATP5PD, CST3, SOD2, PDE4B, SYNGR1, PON1, MT-CO2, SPRY1, CTSL, NME2, RT1-EC2, SH2B2, CITED2, CKB, CRISPLD2, ATP5PF, CAPG,
RNH1, EGR1, GNS, COX4I1, RT1-DB1, CD53, GDA, IRF1, TAP1, TSPO, CALR, TXNIP, CEACAM10, MT-ATP6, PGAM1, CEACAM1, SFTPC, LOC499355, OMA1, DDAH1, SYS1, AP1B1, PSMA6, CALU, ANXA1,
SEC61B, LOC100362110, FTL, IL4R, CD14, GLUD1, NFKBIA, PTAFR, CFD, TPI1, BST1, EMB, PPIB, ENPP3, STAT2, NOS2, P4HB, TMSB4X, CYBA, MT-ND4, RT1-DMB, RPL39, ATP6V0C, MT-ND2, LOC100364265,
CD74, CCR1, FABP4, RT1-BA, LCN2, EIF4E2, CTSS, MILR1, CA4, LAMP1, LYZ2, GRN, MMP14, HSD11B1, TF, RT1-S3, RT1-A2, S100A10, CXCR4, PRDX1, HBB, CTSK, SDC4, ICAM1, HBA1,
CXCL1, ALPL, H1-0, PSMA7, B2M, F3, PFKL, TCN2, CXCL10, GLUL, LOC360231, LOC100365106

Down-regulated or lower (363):
HSPE1, RPS3A, MTPN, ACAT1, RPL31, TNFRSF21, SCAMP2, RGD1561333, PPP1CA, RGD1562409, APLP2, PTPN6, DPP3, DOCK8, ECH1, UCP3, DUSP1, RPS15A, NSFL1C, RPS6, RPL5, RPL17, YWHAZ, ANXA5, DDIT3,
UBALD1, KCTD13, RPS9, DNAJA1, MAPK14, EVL, CD44, MYADM, FKBP1A, ARF5, BNIP3L, AUH, KLF6, ITM2B, RPS5, CLIP2, CXXC5, CD55, GYG1, KLK6, AP2M1, PPT1, RAB11FIP3, TSC22D1, UBA52,
MAPRE1, RPS15, RAP1B, ATP6AP1, MAN2B1, RPL29, MYL6B, SOD1, PTP4A1, PKIB, DNAJB1, HSPD1, ID2, ATP1B3, TMED10, ARPC1B, LOC100363434, SIK2, ACP5, MGC112715, SRSF2, PLA2G4A, CFB, ARHGAP25, TALDO1,
S100A4, RPL37, ARHGAP1, CD63, RAB11B, SIRPA, SLC5A6, RABAC1, RHOB, CCND3, UBE2B, APP, IL18, HSPA1A, TMBIM6, LOC685909, IMPA1, COX7A2L, PRR13, RHOA, RPS16, ARPC5L, TNFSF13, RPL3, PFN1,
FCGRT, EIF2S3X, CNKSR3, GPD1, ATP5MC2, FOS, MAN1A1, HADHA, CTBP1, MGLL, RPL7A, ARF4, LOC100364212, RGD1563956, TUBB, DGKZ, HCK, RPL17-PS1, BLVRA, UBQLN1, SLC3A2, PAICS, GALNT6, CAPN1, DCAF11,
RPL18A, PFKP, DNAJA4, RPLP2, ZFP36, IVNS1ABP, ADIPOR2, TNRC6B, CHP1, UBB, BTG2, DDX39A, PYGL, CCND2, SNRPEP2, NEK7, LOC287167, UBC, RPS18, RPS8, SDHAF2, PPP2R5A, ANXA2, AKR1A1, ID3,
CFP, RPS26, MAP2K1, RPL11, TECR, NDUFB4, KLF4, RGCC, SLC2A1, DUSP6, MAT2A, GRINA, GSTO1, ARF1, PSMB3, TPRG1L, TRA2B, SDCBP, PTMS, CDC42EP3, CD9, RPS7, SOAT1, GRB2, PPP2R1A,
EIF4A2, MGST2, SLC27A2, YWHAG, MYL12A, PPP1R21, RPS23, SFXN3, NEURL3, SORT1, ALOX5, RPL35, TGFB1, CBFB, RGS19, IER3, SVIL, FBP1, CXCR1, MYC, RCN3, GNG10, CELA1, PRKCH, RPL9,
LIPA, SRI, RPS29, HSP90AA1, GDI2, RASSF5, NXF1, PSMD2, RPS4X, GNB2, DUSP5, MAFK, SRSF5, TMA7, BHLHE41, RPL26, FHIP2A, MFNG, TGM1, RPS3, LGALS1, TUBA1C, GNA15, CYB5A, CAPN2,
APRT, PRODH2, COX5A, ANXA4, RPS21, RPL10, RPL24, CMTM6, TAC1, CSRP1, RGS1, FYN, RARA, AHNAK, EEF2, SRSF3, PIM3, PLIN2, LYN, RPS19, MT-ND1, PTPN12, DAB2, CEBPB, IQSEC1,
LOC652955, TIMP2, YWHAB, HSPB1, CSNK2B, DYNLL1, PDLIM1, HSP90AB1, PAPOLA, RPS11, CRIP2, ACAA2, GPX1, AKT1, RPL15, CNBP, MT2A, CDC42, MT1A, MDFIC, ZFAND6, TOR1AIP1, GNAI2, RGD1308134, TMEM59,
AK3, HMOX1, MSN, EEF1G, GSTM1, PSAT1, LOC689899, CAR5B, HSPA1B, RPL13A, LPL, LOC100363469, CISH, RPS14, IGF1, ARRB2, MAPK3, ID1, GNAS, BAX, PTPRC, CALM2, PPP1R15A, EPHX1, MRFAP1,
HNRNPF, RPL12, PMEPA1, ADAM17, CLTA, NMT1, LTA4H, ATF3, RPS12, CAPZA1, ANXA6, CORO1A, FAU, MYL12B, NCOA4, ANPEP, CTDSP1, VAT1, PPARG, VPS29, JUN, RUNX1, HSPH1, TUBA1B, EEF1A1,
CRLF2, YWHAQ, HSPA8, HNRNPU, ALOX15, CORO1B, NNT, CCNL1, LOC100362049, JUNB, XRCC5, RPL23, SPINT2, GADD45A, CAMK1, RPL22, FGR, RPLP0, HMGCS1, IFRD1, USP12, GNG5, MGST1, LOC257642, GMPR,
METAP2, HNRNPAB, RPL8, PXN, G6PD, NUCB1, OAZ1, HNRNPK, WDFY3, SQSTM1, SYNGR2, RAF1, ACOX1

Gene set: Pneumocystis carinii_other_alveolar macrophages_GSE20149_microbe:349
Study: GSE20149
